Silenced gene: ZNF576
Species: Homo sapiens
Database: CM4AI KOLF21J CRISPRi Gene Perturbation Atlas, Harmonizome

Up-regulated genes (27):
- GLIPR1L1 (GLIPR1 like 1)
- TMEM132E (transmembrane protein 132E)
- EXOC3L4 (exocyst complex component 3 like 4)
- AREG (amphiregulin)
- FLACC1 (flagellum associated containing coiled-coil domains 1)
- ALKAL1 (ALK and LTK ligand 1)
- LRG1 (leucine rich alpha-2-glycoprotein 1)
- SH2D7 (SH2 domain containing 7)
- FOLR1 (folate receptor alpha)
- INCA1 (inhibitor of CDK, cyclin A1 interacting protein 1)
- ISM2 (isthmin 2)
- PSMD3 (proteasome 26S subunit, non-ATPase 3)
- KRTAP4-9 (keratin associated protein 4-9)
- PLA1A (phospholipase A1 member A)
- OR1F1 (olfactory receptor family 1 subfamily F member 1)
- HSBP1L1 (heat shock factor binding protein 1 like 1)
- XPNPEP2 (X-prolyl aminopeptidase 2)
- WWOX (WW domain containing oxidoreductase)
- C20orf204 (chromosome 20 open reading frame 204)
- BTG4 (BTG anti-proliferation factor 4)
- SCARA5 (scavenger receptor class A member 5)
- SMTNL2 (smoothelin like 2)
- CD6 (CD6 molecule)
- ABCB11 (ATP binding cassette subfamily B member 11)
- ITGA10 (integrin subunit alpha 10)
- GPRASP3 (G protein-coupled receptor associated sorting protein family member 3)
- WASF3 (WASP family member 3)
